amoxapine
Homo sapiens, DSigDB

Evidence: expression signature from Connectivity Map microarrays

Up in HL60 cells (3):
- MT1X (metallothionein 1X)
- MT1G (metallothionein 1G)
- MT1H (metallothionein 1H)

Up in MCF7 cells (12):
ATF3, BAX, DDIT4, EGR1, HMGCS1, IFIT1, LMNB1, OASL, PPP3R1, RAD23B, RCC1, SLC39A7

Down in PC3 cells (12):
- ADK (adenosine kinase)
- CCNE2 (cyclin E2)
- EIF1AX (eukaryotic translation initiation factor 1A X-linked)
- LYPLA1 (lysophospholipase 1)
- MAD2L1 (mitotic arrest deficient 2 like 1)
- PLOD2 (procollagen-lysine,2-oxoglutarate 5-dioxygenase 2)
- RECQL (RecQ like helicase)
- THBS1 (thrombospondin 1)
- TMED7 (transmembrane p24 trafficking protein 7)
- TMED7-TICAM2 (TMED7-TICAM2 readthrough)
- VPS4B (vacuolar protein sorting 4 homolog B)
- YWHAQ (tyrosine 3-monooxygenase/tryptophan 5-monooxygenase activation protein theta)
